# Lipoic acid_HOP62

Organism: Homo sapiens
Source: Harmonizome dataset Tahoe Therapeutics Tahoe 100M Perturbation Atlas
Set type: drug perturbation
Association: gene-drug perturbation associations by differential expression of gene following drug perturbation
Measurement: gene expression by RNA-seq

Lipoic acid perturbation in HOP62 cell line (Tahoe Therapeutics)

Increased expression (100):
- HSP90B1 (heat shock protein 90 beta family member 1)
- FN1 (fibronectin 1)
- HSPA5 (heat shock protein family A (Hsp70) member 5)
- EEF1A1 (eukaryotic translation elongation factor 1 alpha 1)
- PLOD2 (procollagen-lysine,2-oxoglutarate 5-dioxygenase 2)
- ELL2 (elongation factor for RNA polymerase II 2)
- CD55 (CD55 molecule (Cromer blood group))
- GRAMD1B (GRAM domain containing 1B)
- ANKRD28 (ankyrin repeat domain 28)
- ZBTB38 (zinc finger and BTB domain containing 38)
- ATP2B1 (ATPase plasma membrane Ca2+ transporting 1)
- PDIA4 (protein disulfide isomerase family A member 4)
- HIPK2 (homeodomain interacting protein kinase 2)
- P4HB (prolyl 4-hydroxylase subunit beta)
- GOLGA4 (golgin A4)
- CANX (calnexin)
- CAMTA1 (calmodulin binding transcription activator 1)
- PDIA6 (protein disulfide isomerase family A member 6)
- CRIM1 (cysteine rich transmembrane BMP regulator 1)
- HIVEP2 (HIVEP zinc finger 2)
- PDIA3 (protein disulfide isomerase family A member 3)
- TTC3 (tetratricopeptide repeat domain 3)
- SEPTIN9 (septin 9)
- ABLIM3 (actin binding LIM protein family member 3)
- NAV2 (neuron navigator 2)
- SIPA1L1 (signal induced proliferation associated 1 like 1)
- PTPRM (protein tyrosine phosphatase receptor type M)
- FNDC3A (fibronectin type III domain containing 3A)
- TNS1 (tensin 1)
- EPAS1 (endothelial PAS domain protein 1)
- AKAP12 (A-kinase anchoring protein 12)
- UBR5 (ubiquitin protein ligase E3 component n-recognin 5)
- FNIP1 (folliculin interacting protein 1)
- SH3KBP1 (SH3 domain containing kinase binding protein 1)
- INTS6 (integrator complex subunit 6)
- MMAB (metabolism of cobalamin associated B)
- FAM13A (family with sequence similarity 13 member A)
- PHC3 (polyhomeotic homolog 3)
- MLPH (melanophilin)
- ZNF638 (zinc finger protein 638)
- SNAP25 (synaptosome associated protein 25)
- SYAP1 (synapse associated protein 1)
- AKAP13 (A-kinase anchoring protein 13)
- NFE2L1 (NFE2 like bZIP transcription factor 1)
- AKAP9 (A-kinase anchoring protein 9)
- DNMBP (dynamin binding protein)
- APLP2 (amyloid beta precursor like protein 2)
- FTH1 (ferritin heavy chain 1)
- ATP13A3 (ATPase 13A3)
- VEGFA (vascular endothelial growth factor A)
- PCBP3 (poly(rC) binding protein 3)
- TMF1 (TATA element modulatory factor 1)
- ABHD12 (abhydrolase domain containing 12, lysophospholipase)
- EEF2 (eukaryotic translation elongation factor 2)
- FAT1 (FAT atypical cadherin 1)
- AHI1 (Abelson helper integration site 1)
- EPS8 (EGFR pathway substrate 8, signaling adaptor)
- H1-4 (H1.4 linker histone, cluster member)
- HSPA8 (heat shock protein family A (Hsp70) member 8)
- NRIP1 (nuclear receptor interacting protein 1)
- HUWE1 (HECT, UBA and WWE domain containing E3 ubiquitin protein ligase 1)
- SPTAN1 (spectrin alpha, non-erythrocytic 1)
- ARID5B (AT-rich interaction domain 5B)
- HYOU1 (hypoxia up-regulated 1)
- PER1 (period circadian regulator 1)
- BACE2 (beta-secretase 2)
- KYNU (kynureninase)
- MPRIP (myosin phosphatase Rho interacting protein)
- GOLGB1 (golgin B1)
- COG5 (component of oligomeric golgi complex 5)
- BCAR3 (BCAR3 adaptor protein, NSP family member)
- GPC5 (glypican 5)
- TXNIP (thioredoxin interacting protein)
- HIF1A (hypoxia inducible factor 1 subunit alpha)
- RUNX1 (RUNX family transcription factor 1)
- ABTB2 (ankyrin repeat and BTB domain containing 2)
- PTPN1 (protein tyrosine phosphatase non-receptor type 1)
- LHFPL2 (LHFPL tetraspan subfamily member 2)
- CTBP2 (C-terminal binding protein 2)
- RBPJ (recombination signal binding protein for immunoglobulin kappa J region)
- DNAJC3 (DnaJ heat shock protein family (Hsp40) member C3)
- SEL1L (SEL1L adaptor subunit of SYVN1 ubiquitin ligase)
- LRBA (LPS responsive beige-like anchor protein)
- SLFN11 (schlafen family member 11)
- FOXO3 (forkhead box O3)
- ARFGEF3 (ARFGEF family member 3)
- SRRM2 (serine/arginine repetitive matrix 2)
- PGM3 (phosphoglucomutase 3)
- VPS13C (vacuolar protein sorting 13 homolog C)
- MBNL2 (muscleblind like splicing regulator 2)
- LOXL2 (lysyl oxidase like 2)
- TAF15 (TATA-box binding protein associated factor 15)
- NR3C1 (nuclear receptor subfamily 3 group C member 1)
- RBM39 (RNA binding motif protein 39)
- XPO1 (exportin 1)
- BNIP3 (BCL2 interacting protein 3)
- PCM1 (pericentriolar material 1)
- FAM219A (family with sequence similarity 219 member A)
- MYH9 (myosin heavy chain 9)
- MKI67 (marker of proliferation Ki-67)

Decreased expression (100):
VIM TMSB10 CDH13 EGR1 ACTG1 CD44 KCNMA1 ASPH EXT1 NAV1 VCL MYO10 TRIO CALM1 HSP90AA1 COL6A2 SIPA1L3 IGF2 NDRG1 HMGA2 COL6A1 TENM2 ITGA3 GLIS3 GAPDH
COL6A3 LAMB3 UACA DCBLD2 PGK1 RAI14 IL1RAPL1 NUCKS1 SERPINE1 DIAPH2 PTPN12 PTMA RFX8 TPT1 AHNAK AGAP1 POTEF PITPNC1 RASSF8 IL1B GNB1 MMP14 ARPC2 COL1A1 MYL12A
TGFBI ANKRD12 TUBB6 CCDC91 PLAUR MAML3 TPM1 CCND1 PRSS23 STC1 RRM2 ATXN1 LRRFIP1 TNNC1 TANC2 CALU ITGB1 BRIP1 ACTN1 ENO1 SLC16A3 HSP90AB1 YWHAZ KIAA1549L ANTXR1
IER3 MYL12B FRMD4A ZBTB20 NALF1 MSN GRB10 HNRNPA2B1 LOC102724023 CLMP CALD1 SPARC ITPR2 PHLDA1 CAP1 SPRED2 F3 APBB2 PTK2 TOP2A ERRFI1 SMC4 WDFY2 LAMC1 CDK14
